Organism: Mus musculus
Source: Enrichr library SysMyo Muscle Gene Sets
Set type: genes differentially expressed in disease samples or models against controls
Resource: http://sys-myo.rhcloud.com/

Up-regulated or higher (175):
Aamdc, Abhd1, Ablim3, Acsl6, Acta1, Actc1, Actn3, Adamts5, Adss1, AI464131, Ankrd2, Apobec2, Art1, Aspa, Atp1a2, Atp2a1, Atp2a2, Bgn, Bin1, Bmp4, C1qtnf3, Cacna1s, Cacng1, Cap2, Casp12,
Casq1, Casq2, Cav3, Cavin4, Ccl9, Cd55, Cdh11, Cdh13, Cdkn1a, Cfh, Chrng, Ckm, Col6a1, Colec12, Copz2, Cox6a2, Cox8b, Csrp3, Ctxn3, Cyb5r1, Dag1, Dapk2, Dclk1, Dcn, Dhrs7c,
Eda2r, Egln3, Erbb3, F3, Fam13c, Fam241a, Fam8a1, Fgf21, Fst, Gadd45a, Gpr155, Gprc5c, Gpt2, Grtp1, Gulp1, Hjv, Hrc, Hspb2, Hspb3, Hspb7, Iffo1, Igdcc4, Ip6k3, Itgb1bp2, Jsrp1,
Klhl40, Klhl41, Ldb3, Lmod2, Lmod3, Lpl, Lrrc39, Macrod1, Mamdc2, Map1lc3a, Mb, Mef2c, Mgst1, Msln, Mustn1, Mybpc2, Mybph, Myh1, Myh3, Myh4, Myh7, Myh8, Myhas, Myl4, Mylpf,
Mymk, Mymx, Myog, Myom2, Myom3, Myoz2, Neb, Nrep, Ogn, Otog, Pacsin3, Pbxip1, Pdlim3, Pfkm, Pgam2, Phf10, Plpp1, Plpp3, Ccn3, Porcn, Prkag3, Pygm, Rab40b, Rap1gap2, Rb1,
Rbm24, Reep1, Rilpl1, Rnf11, Rtn2, Cd36, Scrib, Selenop, Serpinb9g, Sgca, Sgcg, Slc2a6, Smim22, Smpx, Srl, Srpk3, St3gal5, Stac3, Stk11ip, Stk17b, Svbp, Svil, Synpo2l, Tbc1d8, Tbx15,
Tceal7, Tecrl, Tgfb3, Tm6sf1, Tmem158, Tmem182, Tmem38a, Tmem38b, Tmod1, Tnnc1, Tnnc2, Tnni1, Tnni2, Tnnt1, Tnnt2, Tnnt3, Tpm2, Tpm3, Trdn, Trim54, Trim63, Tspan13, Tspan32, Txlnb, Unc45b

Gene set: MGS1045 Murine C2C12 myotube OverExp miR378 3d diff v 0d diff GSE51883
Study: GSE51883
